Organism: Homo sapiens
Source: Enrichr library LINCS L1000 Chem Pert
Set type: genes differentially expressed after treatment with a drug or compound
Resource: https://clue.io/

Up-regulated or higher (8):
- ERG28 (ergosterol biosynthesis 28 homolog)
- ERG (ETS transcription factor ERG)
- GCAT (glycine C-acetyltransferase)
- CREB1 (cAMP responsive element binding protein 1)
- MAN2B1 (mannosidase alpha class 2B member 1)
- NARS1 (asparaginyl-tRNA synthetase 1)
- DBP (D-box binding PAR bZIP transcription factor)
- TLK1 (tousled like kinase 1)

Down-regulated or lower (13):
ARSD, ERG, ATP5PF, APOC4, PNMA2, BRCA2, LHX1, DPT, NRG1, ASGR2, ACTL7A, ITSN1, CD3E

Gene list: CPC004 VCAP 24H-benzopurpurin (b)-10.0
